# CPC015 ASC 24H-fluphenazine-n-2-chloroethane, dihydrochloride-10.0

Organism: Homo sapiens
Source: Enrichr library LINCS L1000 Chem Pert
Set type: genes differentially expressed after treatment with a drug or compound
Resource: https://clue.io/

Up-regulated or higher (49):
- ADRA1A (adrenoceptor alpha 1A)
- APEH (acylaminoacyl-peptide hydrolase)
- C5 (complement C5)
- CCL25 (C-C motif chemokine ligand 25)
- CCND2 (cyclin D2)
- CTBP2 (C-terminal binding protein 2)
- CWC25 (CWC25 spliceosome associated protein)
- DDX28 (DEAD-box helicase 28)
- DPY19L2P2 (DPY19L2 pseudogene 2)
- EIF4EBP1 (eukaryotic translation initiation factor 4E binding protein 1)
- ERC2 (ELKS/RAB6-interacting/CAST family member 2)
- GOLPH3 (golgi phosphoprotein 3)
- HNRNPH2 (heterogeneous nuclear ribonucleoprotein H2)
- HSD17B11 (hydroxysteroid 17-beta dehydrogenase 11)
- IFRD1 (interferon related developmental regulator 1)
- IL16 (interleukin 16)
- IMPG1 (interphotoreceptor matrix proteoglycan 1)
- IRS4 (insulin receptor substrate 4)
- ITSN1 (intersectin 1)
- LOC100505960
- MAP2K2 (mitogen-activated protein kinase kinase 2)
- MAPK13 (mitogen-activated protein kinase 13)
- MOCS2 (molybdenum cofactor synthesis 2)
- MROH9 (maestro heat like repeat family member 9)
- MTMR7 (myotubularin related protein 7)
- MYO1F (myosin IF)
- NCR3 (natural cytotoxicity triggering receptor 3)
- OR10J1 (olfactory receptor family 10 subfamily J member 1)
- PDE4DIP (phosphodiesterase 4D interacting protein)
- PLSCR2 (phospholipid scramblase 2)
- PLXNB1 (plexin B1)
- PPP1R14B (protein phosphatase 1 regulatory inhibitor subunit 14B)
- RFX1 (regulatory factor X1)
- RNASEH2A (ribonuclease H2 subunit A)
- RPL18 (ribosomal protein L18)
- SLC22A1 (solute carrier family 22 member 1)
- SLC29A1 (solute carrier family 29 member 1 (Augustine blood group))
- SMC1A (structural maintenance of chromosomes 1A)
- SOD2 (superoxide dismutase 2)
- SQLE (squalene epoxidase)
- SRC (SRC proto-oncogene, non-receptor tyrosine kinase)
- SRPK3 (SRSF protein kinase 3)
- SSTR3 (somatostatin receptor 3)
- ST8SIA3 (ST8 alpha-N-acetyl-neuraminide alpha-2,8-sialyltransferase 3)
- TALDO1 (transaldolase 1)
- TANC2 (tetratricopeptide repeat, ankyrin repeat and coiled-coil containing 2)
- TG (thyroglobulin)
- TSEN2 (tRNA splicing endonuclease subunit 2)
- UBQLN2 (ubiquilin 2)

Down-regulated or lower (44):
- ADCK2 (aarF domain containing kinase 2)
- ADM (adrenomedullin)
- ADSL (adenylosuccinate lyase)
- AFM (afamin)
- ALDH6A1 (aldehyde dehydrogenase 6 family member A1)
- AMBN (ameloblastin)
- AP2S1 (adaptor related protein complex 2 subunit sigma 1)
- APC2 (APC regulator of Wnt signaling pathway 2)
- ARHGAP19 (Rho GTPase activating protein 19)
- ARHGAP22 (Rho GTPase activating protein 22)
- ATF4 (activating transcription factor 4)
- ATP6V0C (ATPase H+ transporting V0 subunit c)
- BBS7 (Bardet-Biedl syndrome 7)
- BCLAF1 (BCL2 associated transcription factor 1)
- BLNK (B cell linker)
- BLOC1S1 (biogenesis of lysosomal organelles complex 1 subunit 1)
- BMAL1 (basic helix-loop-helix ARNT like 1)
- BTBD3 (BTB domain containing 3)
- C6orf62 (chromosome 6 open reading frame 62)
- CALD1 (caldesmon 1)
- CCDC81 (coiled-coil domain containing 81)
- CDC20 (cell division cycle 20)
- CENPS (centromere protein S)
- CEP135 (centrosomal protein 135)
- COLGALT2 (collagen beta(1-O)galactosyltransferase 2)
- DCAF7 (DDB1 and CUL4 associated factor 7)
- DDX27 (DEAD-box helicase 27)
- DMWD (DM1 locus, WD repeat containing)
- EIF5B (eukaryotic translation initiation factor 5B)
- FAM135A (family with sequence similarity 135 member A)
- GABBR2 (gamma-aminobutyric acid type B receptor subunit 2)
- GHR (growth hormone receptor)
- GRN (granulin precursor)
- H2AC11 (H2A clustered histone 11)
- HELZ (helicase with zinc finger)
- HESX1 (HESX homeobox 1)
- HMBS (hydroxymethylbilane synthase)
- IGHM (immunoglobulin heavy constant mu)
- LRFN4 (leucine rich repeat and fibronectin type III domain containing 4)
- MISP (mitotic spindle positioning)
- PIK3C2B (phosphatidylinositol-4-phosphate 3-kinase catalytic subunit type 2 beta)
- PRKAR1B (protein kinase cAMP-dependent type I regulatory subunit beta)
- SKIC2 (SKI2 subunit of superkiller complex)
- XK (X-linked Kx blood group antigen, Kell and VPS13A binding protein)
